Set: EIPA
Species: Homo sapiens
Database: Harmonizome dataset DeepCoverMOA Drug Mechanisms of Action
Link: https://pubchem.ncbi.nlm.nih.gov/compound/1795
Set type: drug perturbation
Association: gene-small molecule associations by differential expression of gene following small molecule perturbation
Measurement: protein expression by mass spectrometry

High expression (100):
GALNT4, APOB, MMADHC, NRP1, SERPINE1, FDFT1, PRELID1, FOSB, AGPAT4, PRELID3B, SQLE, LAMC2, FSD1L, SLC25A39, AREG, NDFIP1, DGKD, PLAU, MSMO1, IFRD1, GAS6, SLFN5, LAMB3, SLC38A2, TMEM179B,
ZFP36L1, PECR, PPP1R11, FOSL1, HMGCS1, SDC4, NBR1, ABHD3, CEBPB, TAX1BP1, HSD17B7, PTOV1, CYP51A1, UPP1, OASL, STC2, PLAUR, SESN2, IGFBP6, SPRY4, IGSF8, SCD, LDLR, CST6, ACSS2,
FGF19, PRSS8, IDI1, SLC7A11, DGKH, DHCR7, DUSP4, TNFRSF10B, PDCD4, RNF149, ELOVL6, LRP10, PHF1, ABCC3, ANGPTL4, NIBAN1, SH3BP2, INPP5J, RBCK1, ITM2B, ERRFI1, ELL2, NCOA4, MRAS, RAB17,
MT2A, ESAM, NR4A1, TNFRSF1A, DUSP5, SENP7, NT5E, JUNB, TTLL4, USP12, SLC38A10, CTSL, TSPAN3, MT1X, NEMP1, P2RX4, DHCR24, TNFRSF10D, CALCOCO2, MT1F, UBE2A, WIPI1, MAFF, MTR, AKAP12

Low expression (98):
RSAD1, SDHAF3, MTG1, CDCA4, KSR1, NSUN3, MRM2, PDSS1, LIMCH1, MRPL28, FASTKD3, COX15, COX7A2L, ARHGEF35, MRPS21, MRPS14, MTFMT, MRPL23, MRPL27, MRPS6, MRPS12, MRPL41, MTRF1L, NUDT8, ACAD10,
NIPA2, MALSU1, MRPS33, MRPL21, METTL15, RBFA, ISOC2, CLPX, NDUFA6, SDR39U1, ARSK, MRPL33, COQ7, AZGP1, SGSM1, TMEM70, SLC30A9, PTPN21, NMNAT3, ZRANB1, AFG1L, MRPL24, SURF1, GUF1, MRPL37,
MRPL20, MRPL19, ALKBH1, ZDHHC3, SPSB3, NGRN, TMED3, YME1L1, FASTKD4, MISO1, TMLHE, MRPL14, CHCHD6, METAP1D, FASTKD2, MTERF3, MCUR1, MNX1, BPNT2, BCS1L, GALT, ZMYND19, COQ9, TMEM65, IDH3G,
MRPS11, ABCB10, PCLAF, MRPL38, MMAA, MRS2, DEPDC7, LYRM1, NFU1, PJA2, ESRRA, GPATCH3, UHMK1, CARS2, CISD3, PLXND1, ABCB1, ODC1, MLYCD, RASAL1, MICU1, C8orf82, MRPL48
